Organism: Homo sapiens
Source: Harmonizome dataset NIBR DRUG-seq U2OS MoA Box Gene Expression Profiles
Set type: drug perturbation
Association: gene-drug perturbation associations by differential expression of gene following drug perturbation
Measurement: gene expression by RNA-seq

Increased expression (134):
- COX8A (cytochrome c oxidase subunit 8A)
- GAPDH (glyceraldehyde-3-phosphate dehydrogenase)
- TMEM9 (transmembrane protein 9)
- KRT17 (keratin 17)
- VPS28 (VPS28 subunit of ESCRT-I)
- COX6B1 (cytochrome c oxidase subunit 6B1)
- RPL18 (ribosomal protein L18)
- RPL37A (ribosomal protein L37a)
- RPS15 (ribosomal protein S15)
- ATOX1 (antioxidant 1 copper chaperone)
- AURKAIP1 (aurora kinase A interacting protein 1)
- CST3 (cystatin C)
- ROMO1 (reactive oxygen species modulator 1)
- SNRPB (small nuclear ribonucleoprotein polypeptides B and B1)
- RABAC1 (Rab acceptor 1)
- NDUFA9 (NADH:ubiquinone oxidoreductase subunit A9)
- SHISA5 (shisa family member 5)
- SSNA1 (SS nuclear autoantigen 1)
- TIMP1 (TIMP metallopeptidase inhibitor 1)
- GALE (UDP-galactose-4-epimerase)
- C12orf57 (chromosome 12 open reading frame 57)
- SLCO4C1 (solute carrier organic anion transporter family member 4C1)
- APEH (acylaminoacyl-peptide hydrolase)
- LSM7 (LSM7 homolog, U6 small nuclear RNA and mRNA degradation associated)
- ZNRD2 (zinc ribbon domain containing 2)
- NF2 (NF2, moesin-ezrin-radixin like (MERLIN) tumor suppressor)
- FAAP20 (FA core complex associated protein 20)
- RPL18A (ribosomal protein L18a)
- TMEM109 (transmembrane protein 109)
- PAFAH1B3 (platelet activating factor acetylhydrolase 1b catalytic subunit 3)
- FAM50A (family with sequence similarity 50 member A)
- RPS27 (ribosomal protein S27)
- LTBP4 (latent transforming growth factor beta binding protein 4)
- HMGA1 (high mobility group AT-hook 1)
- SCAND1 (SCAN domain containing 1)
- NAA38 (N-alpha-acetyltransferase 38, NatC auxiliary subunit)
- P4HB (prolyl 4-hydroxylase subunit beta)
- EIF5AL1 (eukaryotic translation initiation factor 5A like 1)
- TIMM17B (translocase of inner mitochondrial membrane 17B)
- UQCR11 (ubiquinol-cytochrome c reductase, complex III subunit XI)
- CCNI (cyclin I)
- MLF2 (myeloid leukemia factor 2)
- SELENON (selenoprotein N)
- HSPB1 (heat shock protein family B (small) member 1)
- RPL28 (ribosomal protein L28)
- RNASEK (ribonuclease K)
- GSDMD (gasdermin D)
- NDUFA3 (NADH:ubiquinone oxidoreductase subunit A3)
- S100A9 (S100 calcium binding protein A9)
- HSD17B10 (hydroxysteroid 17-beta dehydrogenase 10)
- LMNA (lamin A/C)
- POLR2E (RNA polymerase II, I and III subunit E)
- SEC61A1 (SEC61 translocon subunit alpha 1)
- PHPT1 (phosphohistidine phosphatase 1)
- NDUFB10 (NADH:ubiquinone oxidoreductase subunit B10)
- GPAA1 (glycosylphosphatidylinositol anchor attachment 1)
- MICOS13 (mitochondrial contact site and cristae organizing system subunit 13)
- PLPP2 (phospholipid phosphatase 2)
- CLPTM1 (CLPTM1 regulator of GABA type A receptor forward trafficking)
- PTOV1 (PTOV1 extended AT-hook containing adaptor protein)
- GPNMB (glycoprotein nmb)
- C19orf81 (chromosome 19 open reading frame 81)
- TUFM (Tu translation elongation factor, mitochondrial)
- ARL2 (ARF like GTPase 2)
- MZT2A (mitotic spindle organizing protein 2A)
- GPC1 (glypican 1)
- NDUFA13 (NADH:ubiquinone oxidoreductase subunit A13)
- PCBP4 (poly(rC) binding protein 4)
- MAP2K2 (mitogen-activated protein kinase kinase 2)
- GAMT (guanidinoacetate N-methyltransferase)
- S100A6 (S100 calcium binding protein A6)
- PNKD (PNKD metallo-beta-lactamase domain containing)
- HIGD2A (HIG1 hypoxia inducible domain family member 2A)
- ASL (argininosuccinate lyase)
- SEM1 (SEM1 26S proteasome subunit)
- MFAP2 (microfibril associated protein 2)
- NIBAN2 (niban apoptosis regulator 2)
- EPHA2 (EPH receptor A2)
- NDUFC2 (NADH:ubiquinone oxidoreductase subunit C2)
- CNPY3 (canopy FGF signaling regulator 3)
- IMPDH2 (inosine monophosphate dehydrogenase 2)
- TBCB (tubulin folding cofactor B)
- FUOM (fucose mutarotase)
- UBB (ubiquitin B)
- RPS5 (ribosomal protein S5)
- BCL7C (BAF chromatin remodeling complex subunit BCL7C)
- TTYH1 (tweety family member 1)
- CYBC1 (cytochrome b-245 chaperone 1)
- NDUFA11 (NADH:ubiquinone oxidoreductase subunit A11)
- GPS1 (G protein pathway suppressor 1)
- S100A2 (S100 calcium binding protein A2)
- MPG (N-methylpurine DNA glycosylase)
- CTSD (cathepsin D)
- COX5B (cytochrome c oxidase subunit 5B)
- ALKBH7 (alkB homolog 7, RNA demethylase)
- TRIM47 (tripartite motif containing 47)
- SRMS (src-related kinase lacking C-terminal regulatory tyrosine and N-terminal myristylation sites)
- PLEKHJ1 (pleckstrin homology domain containing J1)
- BOP1 (BOP1 ribosomal biogenesis factor)
- RPS28 (ribosomal protein S28)
- WDR46 (WD repeat domain 46)
- MZT2B (mitotic spindle organizing protein 2B)
- RPLP2 (ribosomal protein lateral stalk subunit P2)
- DNLZ (DNL-type zinc finger)
- NAA10 (N-alpha-acetyltransferase 10, NatA catalytic subunit)
- NDUFB7 (NADH:ubiquinone oxidoreductase subunit B7)
- CIB1 (calcium and integrin binding 1)
- RPS19 (ribosomal protein S19)
- TRMT2A (tRNA methyltransferase 2A)
- EXOSC4 (exosome component 4)
- SCAMP3 (secretory carrier membrane protein 3)
- UCK1 (uridine-cytidine kinase 1)
- C1QL1 (complement C1q like 1)
- KEAP1 (kelch like ECH associated protein 1)
- TWF2 (twinfilin actin binding protein 2)
- ASGR1 (asialoglycoprotein receptor 1)
- CLTB (clathrin light chain B)
- PLEC (plectin)
- FXYD5 (FXYD domain containing ion transport regulator 5)
- PLOD1 (procollagen-lysine,2-oxoglutarate 5-dioxygenase 1)
- MED25 (mediator complex subunit 25)
- NAT14 (N-acetyltransferase 14 (putative))
- CKB (creatine kinase B)
- ASPSCR1 (ASPSCR1 tether for SLC2A4, UBX domain containing)
- KIF18B (kinesin family member 18B)
- DOK7 (docking protein 7)
- ZNHIT1 (zinc finger HIT-type containing 1)
- CDC37 (cell division cycle 37, HSP90 cochaperone)
- TAGLN2 (transgelin 2)
- LRWD1 (leucine rich repeats and WD repeat domain containing 1)
- ERI3 (ERI1 exoribonuclease family member 3)
- RNASEH1 (ribonuclease H1)
- LOXL1 (lysyl oxidase like 1)
- ABHD14A-ACY1 (ABHD14A-ACY1 readthrough)

Decreased expression (212):
STAU2, ACTR2, YBX3, MAGEA12, KRIT1, C1orf174, EI24, SCO1, GMPR2, TPT1, CPSF6, RPS4X, KTN1, PCLAF, MAGED1, EXOSC3, TCAIM, COTL1, DCUN1D5, PDCD5, RPL23, CCT6A, PTPN9, CDK7, ANP32A,
MTHFD2, CACYBP, SMG1, RRM2, HACD2, ZMYM4, RHNO1, RXYLT1, MYH10, DDX50, CAV1, LSM1, RAB5IF, CALD1, EIF1, TM7SF3, EEF1A1, MPC1, MTCH1, FEN1, MAP2K1, CYTH1, MRPS27, RPL27A, CHORDC1,
SPTY2D1, CBFB, ARPC1A, YBX1, ANKRD10, GTF2A2, THOC7, PRPSAP1, PCLO, RPS23, SLC25A21, RAN, METAP2, RAP1GDS1, LDHA, SERINC1, MAD2L1, NUFIP2, THUMPD3, C14orf119, LYAR, SAV1, FAM177A1, TRA2B, SF1,
IFRD1, MCMBP, KIF5B, UHRF1, RPL4, HSPA12A, GLRX5, VTI1B, SMIM19, TARDBP, C11orf58, RPS8, XPNPEP3, JTB, RHOB, XPO1, PABPC4, SEPTIN2, TP53BP1, UBE2T, ALDH9A1, OGFRL1, SLC9D1, TAF9, CREB3L1,
RECK, RAD21, STMN1, MAGEA3, E2F6, TRNT1, RUBCN, CLCN3, RPL14, SNX5, CDK6, CMTM6, ABCE1, AP3S1, FHL2, HACD3, CENPW, KAT2A, CYCS, RGMB, TMEM237, ATP6V1D, VIM, NANP, INPP5F,
MRPS23, CDC42BPA, TCEAL8, ATMIN, SPG21, ZMAT2, TMEM50B, SLC35A5, TFG, JPT2, TUBB6, NR1H3, GNAS, CCT5, HNRNPF, CCDC117, EHBP1, GABARAPL2, FSTL1, FBXO28, BTG3, DPEP2, MAP3K4, CNEP1R1, SMARCA5,
SRSF3, GNL3, PRAME, PGM3, MAGEA1, FBXO21, FAM156B, PPP3CA, GRPEL1, LRRC37B, RNF138, XRCC5, ELAVL1, CHCHD1, IER5, FKBP14, MTERF1, LAMTOR5, SCGB1D1, RBPJ, SRSF9, ANXA5, MORF4L1, PRDX3, ROCK1,
EXOSC8, ZNF770, CHCHD2, UBE2E3, PITPNB, MAP1LC3B, BIRC5, RPS6, LRRC58, PJA1, TMSB4X, SSRP1, POLR2M, SPRED2, RPS12, MSMO1, TPM1, SRSF1, PKP2, EXO1, RHOA, OCIAD1, XPC, REXO2, SPATS2L,
IARS2, PTGFRN, JAZF1, RBM3, SH3BGRL, NBEAL1, MTMR12, FAM204A, RPL5, EIF4E2, YME1L1, PTCD3

Set: CB-31-UO16_0.1uM
Dose=0.1uM, JTC-801 free base, OPRL1 gene inhibitor;OPRM1 gene inhibitor targeting OPRL1, OPRM1 (Novartis, 5311340)
Link: https://pubchem.ncbi.nlm.nih.gov/compound/5311340
